Organism: Homo sapiens
Source: Enrichr library LINCS L1000 Chem Pert
Set type: genes differentially expressed after treatment with a drug or compound
Resource: https://clue.io/

Up-regulated or higher (74):
ACSBG1, ANK1, APLNR, APOE, ARHGAP33, ARL2BP, ARSD, ATP6V0C, BTD, C11orf71, CALU, CASKIN2, CCDC59, CD44, CENPN, CEP104, CLN3, CMPK1, COCH, CYFIP1, DICER1, DRD1, DYSF, ELAC2, ELF5,
ERAP1, FOXC2, GABRG2, GCAT, GPAA1, GPR22, GRM5, HCG4B, HDC, HEMK1, HSPG2, IDH3A, INHBE, IPO13, ITGB5, KIF18B, LAP3, LHPP, MRPL24, MVB12B, NPAS1, NR0B1, NRL, P2RY14, P2RY2,
PMP22, PMPCA, POLR1HASP, PRCP, PRNP, PTPRF, RBCK1, RBM6, TMEM97, TNFRSF25, UTP14A, XPNPEP2, ZNF839, ZNF84, ZNF93, ZNHIT1, ZNRF4, ZP2, ZPBP, ZRSR2, ZSCAN12, ZSCAN16, ZYX, ZZEF1

Down-regulated or lower (27):
ACTL7A, ADCY9, AP3S2, APOC4, ARID5B, ASGR2, BAD, CDC14B, COLGALT2, CTNNA1, DHRS2, DNASE1L3, EFCAB11, ENPP1, EPAS1, GALR1, GMFB, IDUA, IGHM, MAPKBP1, NALF2, NPRL3, SMNDC1, SPDL1, TMCO1,
TMEM230, ZNF821

Gene set: CPC013 HEPG2 6H-BRD-K09854848-10.0
